# MAPK3

Organism: Homo sapiens
Source: Enrichr library LINCS L1000 CRISPR KO Consensus Sigs
Set type: genes differentially expressed after knockdown, knockout, mutation or overexpression of the named gene
Resource: https://maayanlab.cloud/sigcom-lincs/#/Download

Up-regulated or higher (244):
CDC20, COQ8A, SRPK2, UPF3B, NTS, G0S2, NID2, NBL1, PAN2, LRP4, KRT8, NUSAP1, RTN2, HEPH, CHFR, ZNF586, NDNF, PDLIM5, PILRB, GRB14, SERPINA1, REV3L, TRRAP, SOBP, CDC42EP4,
HDHD3, NR2C1, LTF, MAGEB2, SCGB1D2, VAV3, ATP1A2, KLHL24, ISYNA1, SIDT2, TBL1XR1, MSX1, SCGB2A2, RSRP1, EGR1, ENPP2, GOLGA8A, KRT5, DST, MYT1L, CXCL13, PRKCZ, SFN, MYO5C, CUX1,
CD44, VPS54, TIMM17B, ST3GAL5, NEFH, ID1, TPD52L2, AMIGO2, SIDT1, DES, MPPED2, STAR, VAMP1, SNAI2, PAGE4, ATP8A1, CCDC92, VPS13C, PTTG1, RBM47, DUSP5, AKAP7, CST1, PALLD, SLC37A4,
AUH, SCNN1A, COL6A2, LUM, STXBP6, DESI2, GALNT3, GPX3, CCNG2, MDK, DLK1, GNA11, SPINT2, SPARCL1, OSR2, FOSB, TSPAN7, ADAMTS1, TACSTD2, SGCB, EPCAM, SERPINF1, CFD, ASPM, IFT20,
INPP5F, LIPG, SFRP4, TCAF1, PEG3, CNTNAP2, AKAP12, TPD52L1, PRPS2, CADM1, HMMR, RPS6KA5, TCF4, MAP2K6, TP53BP1, DENND2D, CSTA, RGS5, PRDX2, ALDH1A2, OLFM4, UBE2S, RGS2, CD38, NR4A2,
ODC1, PPARG, AGR2, SPRED2, SCG5, PDHX, S100P, MS4A6A, DLX5, GPM6B, FGL2, KIF14, SLC5A6, NEK2, TIAM1, MAGEA6, GLA, LPAR1, PDGFA, CERK, TSPAN13, MCUB, FXYD3, CDS1, COL14A1,
MATN2, FBLN1, GREB1, LEF1, COCH, STX18, CAPN3, TBC1D4, AREG, SYT1, SEMA3C, MGP, TMX4, CLEC11A, AOC1, FGFR1, AKAP8, FIS1, DMTF1, HOOK2, ERP29, CHST11, APOD, PLN, MT1F,
STK26, PTN, MTF2, LAMC2, TSPAN8, CKS2, MEIS2, CDH1, ZNF589, ABCC5, CNPY3, PLCB1, FRMD4B, ST18, PRSS3, ADD3, RFC5, PCSK5, PNISR, ALDH1A1, MAGEA1, JAM3, HSD17B12, CCND2, ID3,
MAGEA12, LAMP5, OGN, TLE4, VOPP1, IGF1, PYGM, DEPTOR, EPS8, RAD23B, CDKN3, FXR1, RBKS, JCHAIN, SPRY2, CDCP1, VAMP8, OGFOD3, TFF1, MYBPC1, NTRK2, DYNC1I1, TBX3, KRT19, CTSZ,
DACH1, CHGB, MAP2K2, ZNF516, RFX5, ADAM22, CHN2, LDB3, RAP1GAP2, SCGB2A1, EDN3, PSPC1, SFRP1, APOBEC3G, ASNS, CDC25B, SERPINB5, PRPF4, CST3

Down-regulated or lower (246):
ABLIM1, ADCY9, ADGRE1, AGT, AHNAK2, AIF1, ALB, ALDH3B1, ALOX5AP, APOBEC3A, AQP9, ARG1, ARHGDIB, ASCL1, ATP6V0C, B4GALT5, BASP1, BBOX1, BCAM, BCL3, BDKRB1, BEX1, BHMT, BHMT2, BICC1,
BICD1, BID, BPHL, BPIFA1, C3, CA9, CALR, CAP2, CARHSP1, CASP2, CCKBR, CCL2, CCNF, CD163, CD36, CD74, CDCA4, CDH6, CEBPD, CERS2, CFB, COL11A1, COL5A1, CP, CPA4,
CRABP2, CRISP3, CSF1, CSF2RB, CTSD, CTSL, CXCL14, CXCL8, CYP4B1, DAB2, DAPK1, DAXX, DDR2, DDX3Y, DECR2, DEFB1, DEGS1, DEPP1, DHCR24, DIPK1A, DNAJA3, DOK5, DPYS, DRAM1, DSC1,
E2F3, EIF1AY, ELF3, EMP2, ENAH, EREG, EXOC5, EZR, F2R, FAIM, FCN1, FGA, FLG, FLRT2, FMO1, GASK1B, GDF15, GLS, GLYR1, GPNMB, GREM1, GSPT1, GTF2I, HACD3, HAL,
HLA-DQA1, HLA-DRA, HLA-DRB1, HNMT, HPD, HPX, HRH1, HSPB8, HSPE1, IFI16, IFIT1, IFIT2, IFIT3, IFIT5, IFITM1, IFITM2, IFITM3, IGFBP1, IL1RAP, IL24, IL32, IL6ST, IRX5, KCTD20, KDM5D,
KHDRBS3, KLK10, KLK11, KLK7, KLK8, KRT1, LAPTM5, LEPROTL1, LITAF, LOX, LOXL2, LPL, LRIG1, LST1, LY96, LYPD1, MAFB, MAN1C1, MARCKS, MBOAT2, MCTP1, MGLL, MPDZ, MSRA, MUC4,
MVP, MX2, MXRA5, MYH10, MYL6, MYO6, NCF2, NCF4, NEDD9, NNMT, NVL, OASL, OSBPL10, OSMR, PAH, PCCB, PCYOX1, PDLIM2, PDZK1IP1, PIM1, PLAAT4, PLCG2, PLG, PMM2, PNMA2,
PPBP, PPP1R3C, PRR16, PRUNE2, PTGES, PTMS, PTX3, PXDN, PYCARD, RARRES2, RFTN1, RGCC, RNF5, RNPS1, RPS4Y1, RRAGA, RSAD2, RSL1D1, S100A4, S100A8, S100A9, SALL2, SCARB2, SCEL, SERPINB2,
SERPINB3, SERPINB4, SLC2A10, SLC4A4, SLC75A1, SOX11, SPINK2, SPINK5, SPP1, STAP1, SYT11, TARBP1, TBXA2R, TDO2, TF, TFAP2A, TFR2, THBD, THBS1, THBS2, THY1, TIMM22, TLN1, TLR4, TMC5,
TMEM45A, TNFAIP6, TNFRSF12A, TNFSF10, TNFSF4, TOR4A, TOX3, TREM1, TUBB2A, TYROBP, TYRP1, UBB, UBR7, VKORC1, VSIG4, WLS, WNK1, XPO7, YIPF5, ZMIZ1, ZNF395
